Celecoxib_KATO III
Homo sapiens, Harmonizome dataset Tahoe Therapeutics Tahoe 100M Perturbation Atlas

Celecoxib perturbation in KATO III cell line (Tahoe Therapeutics)

Set type: drug perturbation
Association: gene-drug perturbation associations by differential expression of gene following drug perturbation
Measurement: gene expression by RNA-seq

Increased expression (100):
- HSP90B1 (heat shock protein 90 beta family member 1)
- TMSB10 (thymosin beta 10)
- GAPDH (glyceraldehyde-3-phosphate dehydrogenase)
- EIF1 (eukaryotic translation initiation factor 1)
- B2M (beta-2-microglobulin)
- GARS1 (glycyl-tRNA synthetase 1)
- TXNRD1 (thioredoxin reductase 1)
- GOLGA4 (golgin A4)
- FTH1 (ferritin heavy chain 1)
- GFPT1 (glutamine--fructose-6-phosphate transaminase 1)
- TMC5 (transmembrane channel like 5)
- ANXA1 (annexin A1)
- S100A6 (S100 calcium binding protein A6)
- PDIA3 (protein disulfide isomerase family A member 3)
- AKAP9 (A-kinase anchoring protein 9)
- FTL (ferritin light chain)
- CEACAM5 (CEA cell adhesion molecule 5)
- AGR3 (anterior gradient 3, protein disulphide isomerase family member)
- IFI27 (interferon alpha inducible protein 27)
- EZR (ezrin)
- TES (testin LIM domain protein)
- S100A9 (S100 calcium binding protein A9)
- PDIA6 (protein disulfide isomerase family A member 6)
- HSP90AB1 (heat shock protein 90 alpha family class B member 1)
- TAX1BP1 (Tax1 binding protein 1)
- ATF5 (activating transcription factor 5)
- P4HB (prolyl 4-hydroxylase subunit beta)
- AGR2 (anterior gradient 2, protein disulphide isomerase family member)
- RPS19 (ribosomal protein S19)
- RPS6 (ribosomal protein S6)
- PPDPF (pancreatic progenitor cell differentiation and proliferation factor)
- KRT18 (keratin 18)
- SLC7A11 (solute carrier family 7 member 11)
- HSPA5 (heat shock protein family A (Hsp70) member 5)
- DSTN (destrin, actin depolymerizing factor)
- TNFRSF21 (TNF receptor superfamily member 21)
- ASTN2 (astrotactin 2)
- AKAP13 (A-kinase anchoring protein 13)
- MBNL2 (muscleblind like splicing regulator 2)
- GCLC (glutamate-cysteine ligase catalytic subunit)
- ADAM9 (ADAM metallopeptidase domain 9)
- CTNNA1 (catenin alpha 1)
- H1-0 (H1.0 linker histone)
- PFN1 (profilin 1)
- ERO1A (endoplasmic reticulum oxidoreductase 1 alpha)
- EMP1 (epithelial membrane protein 1)
- MYADM (myeloid associated differentiation marker)
- POTEF (POTE ankyrin domain family member F)
- CLDN7 (claudin 7)
- PDIA4 (protein disulfide isomerase family A member 4)
- LIMA1 (LIM domain and actin binding 1)
- TMBIM6 (transmembrane BAX inhibitor motif containing 6)
- PABPC1 (poly(A) binding protein cytoplasmic 1)
- N4BP2L2 (NEDD4 binding protein 2 like 2)
- GPRC5A (G protein-coupled receptor class C group 5 member A)
- ENO1 (enolase 1)
- UGCG (UDP-glucose ceramide glucosyltransferase)
- RPL23 (ribosomal protein L23)
- RPL32 (ribosomal protein L32)
- PLS1 (plastin 1)
- CALR (calreticulin)
- MTHFD2 (methylenetetrahydrofolate dehydrogenase (NADP+ dependent) 2, methenyltetrahydrofolate cyclohydrolase)
- HYOU1 (hypoxia up-regulated 1)
- RPL18 (ribosomal protein L18)
- SNX9 (sorting nexin 9)
- CD55 (CD55 molecule (Cromer blood group))
- AVL9 (AVL9 cell migration associated)
- CHCHD2 (coiled-coil-helix-coiled-coil-helix domain containing 2)
- PGK1 (phosphoglycerate kinase 1)
- RPS25 (ribosomal protein S25)
- RPL12 (ribosomal protein L12)
- NUPR1 (nuclear protein 1, transcriptional regulator)
- CLTC (clathrin heavy chain)
- RAB2A (RAB2A, member RAS oncogene family)
- ESRP1 (epithelial splicing regulatory protein 1)
- SMURF1 (SMAD specific E3 ubiquitin protein ligase 1)
- TMEM45B (transmembrane protein 45B)
- RBCK1 (RANBP2-type and C3HC4-type zinc finger containing 1)
- PTMA (prothymosin alpha)
- MINDY2 (MINDY lysine 48 deubiquitinase 2)
- P4HA1 (prolyl 4-hydroxylase subunit alpha 1)
- RNASE1 (ribonuclease A family member 1, pancreatic)
- RPL8 (ribosomal protein L8)
- TRAM1 (translocation associated membrane protein 1)
- S100A11 (S100 calcium binding protein A11)
- PNRC1 (proline rich nuclear receptor coactivator 1)
- CYSTM1 (cysteine rich transmembrane module containing 1)
- KTN1 (kinectin 1)
- EIF2S2 (eukaryotic translation initiation factor 2 subunit beta)
- IQGAP1 (IQ motif containing GTPase activating protein 1)
- TMSB4X (thymosin beta 4 X-linked)
- COXFA4 (cytochrome c oxidase associated subunit FA4)
- PTPN12 (protein tyrosine phosphatase non-receptor type 12)
- YWHAZ (tyrosine 3-monooxygenase/tryptophan 5-monooxygenase activation protein zeta)
- COG5 (component of oligomeric golgi complex 5)
- LRRTM4 (leucine rich repeat transmembrane neuronal 4)
- SFTPA2 (surfactant protein A2)
- RAB7A (RAB7A, member RAS oncogene family)
- RPL19 (ribosomal protein L19)
- TXNIP (thioredoxin interacting protein)

Decreased expression (100):
- FGFR2 (fibroblast growth factor receptor 2)
- GMDS (GDP-mannose 4,6-dehydratase)
- NPSR1 (neuropeptide S receptor 1)
- CEMIP (cell migration inducing hyaluronidase 1)
- MAML2 (mastermind like transcriptional coactivator 2)
- ATF7IP2 (activating transcription factor 7 interacting protein 2)
- INTS6 (integrator complex subunit 6)
- HNRNPA2B1 (heterogeneous nuclear ribonucleoprotein A2/B1)
- CTNNB1 (catenin beta 1)
- FLNB (filamin B)
- TRPS1 (transcriptional repressor GATA binding 1)
- RUNX1 (RUNX family transcription factor 1)
- IMMP2L (inner mitochondrial membrane peptidase subunit 2)
- TFRC (transferrin receptor)
- ANO1 (anoctamin 1)
- EHBP1 (EH domain binding protein 1)
- HSD17B12 (hydroxysteroid 17-beta dehydrogenase 12)
- AGAP1 (ArfGAP with GTPase domain, ankyrin repeat and PH domain 1)
- ATXN1 (ataxin 1)
- SAMD12 (sterile alpha motif domain containing 12)
- VCL (vinculin)
- SPTAN1 (spectrin alpha, non-erythrocytic 1)
- SCD (stearoyl-CoA desaturase)
- FRMD5 (FERM domain containing 5)
- PTPRN2 (protein tyrosine phosphatase receptor type N2)
- CDK6 (cyclin dependent kinase 6)
- LPP (LIM domain containing preferred translocation partner in lipoma)
- CYP3A5 (cytochrome P450 family 3 subfamily A member 5)
- MECOM (MDS1 and EVI1 complex locus)
- TANC1 (tetratricopeptide repeat, ankyrin repeat and coiled-coil containing 1)
- YAP1 (Yes1 associated transcriptional regulator)
- POF1B (POF1B actin binding protein)
- CTBP2 (C-terminal binding protein 2)
- PRKCA (protein kinase C alpha)
- NUFIP2 (nuclear FMR1 interacting protein 2)
- APLP2 (amyloid beta precursor like protein 2)
- ACTG1 (actin gamma 1)
- MTUS1 (microtubule associated scaffold protein 1)
- PDLIM5 (PDZ and LIM domain 5)
- KLF5 (KLF transcription factor 5)
- MSI2 (musashi RNA binding protein 2)
- AHNAK (AHNAK nucleoprotein)
- SUPT3H (SPT3 homolog, SAGA and STAGA complex component)
- FAT1 (FAT atypical cadherin 1)
- RAD51B (RAD51 paralog B)
- ACACA (acetyl-CoA carboxylase alpha)
- EZH2 (enhancer of zeste 2 polycomb repressive complex 2 subunit)
- MYO1E (myosin IE)
- NEDD4L (NEDD4 like E3 ubiquitin protein ligase)
- SLCO1B3-SLCO1B7 (SLCO1B3-SLCO1B7 readthrough)
- TAS2R14 (taste 2 receptor member 14)
- AEBP2 (AE binding protein 2)
- MBNL1 (muscleblind like splicing regulator 1)
- ALCAM (activated leukocyte cell adhesion molecule)
- ACTN4 (actinin alpha 4)
- PHF14 (PHD finger protein 14)
- CAPN8 (calpain 8)
- CNKSR3 (CNKSR family member 3)
- EYA2 (EYA transcriptional coactivator and phosphatase 2)
- POLA1 (DNA polymerase alpha 1, catalytic subunit)
- EGFR (epidermal growth factor receptor)
- MTHFD1L (methylenetetrahydrofolate dehydrogenase (NADP+ dependent) 1 like)
- TBL1XR1 (TBL1X/Y related 1)
- NFIA (nuclear factor I A)
- SLC2A1 (solute carrier family 2 member 1)
- RNF213 (ring finger protein 213)
- PPP1R10 (protein phosphatase 1 regulatory subunit 10)
- NCEH1 (neutral cholesterol ester hydrolase 1)
- HLA-C (major histocompatibility complex, class I, C)
- AHNAK2 (AHNAK nucleoprotein 2)
- IFRD1 (interferon related developmental regulator 1)
- SLC20A2 (solute carrier family 20 member 2)
- GPHN (gephyrin)
- XYLT1 (xylosyltransferase 1)
- ANKRD10 (ankyrin repeat domain 10)
- ATP1B1 (ATPase Na+/K+ transporting subunit beta 1)
- UBASH3B (ubiquitin associated and SH3 domain containing B)
- WWOX (WW domain containing oxidoreductase)
- FUS (FUS DNA/RNA binding protein)
- DIAPH2 (diaphanous related formin 2)
- TNIK (TRAF2 and NCK interacting kinase)
- KRT86 (keratin 86)
- IGF1R (insulin like growth factor 1 receptor)
- EGLN3 (egl-9 family hypoxia inducible factor 3)
- PLEC (plectin)
- NCOR2 (nuclear receptor corepressor 2)
- VTI1A (vesicle transport through interaction with t-SNAREs 1A)
- AUTS2 (activator of transcription and developmental regulator AUTS2)
- EPB41L2 (erythrocyte membrane protein band 4.1 like 2)
- FBXO11 (F-box protein 11)
- DENND1A (DENN domain containing 1A)
- ABR (ABR activator of RhoGEF and GTPase)
- UBAP2 (ubiquitin associated protein 2)
- PALLD (palladin, cytoskeletal associated protein)
- CENPP (centromere protein P)
- CFAP161 (cilia and flagella associated protein 161)
- SPIDR (scaffold protein involved in DNA repair)
- CRIM1 (cysteine rich transmembrane BMP regulator 1)
- SLC12A2 (solute carrier family 12 member 2)
- SYNE2 (spectrin repeat containing nuclear envelope protein 2)
